Organism: Homo sapiens
Source: Enrichr library LINCS L1000 Chem Pert
Set type: genes differentially expressed after treatment with a drug or compound
Resource: https://clue.io/

Up-regulated or higher (40):
ACAP1 ADGRE5 ADH5 ARID5A ASS1 C5 CA5BP1 CALCRL CCL25 CCND2 CDH3 CDKN2A CEP135 CEP83 CNOT6 DDX10 DHTKD1 DIAPH1 DLG3 DUSP3 EI24 EPOR GABRP GJB5 GOLGA1
GUCY1B1 GUCY1B2 KLHL21 ODR4 OXA1L P4HA2 PKP3 QTGAL RASGRF1 REX1BD RRP8 STMN1 TCP10L3 TLCD3A VAPB

Down-regulated or lower (58):
- ABI2 (abl interactor 2)
- CPOX (coproporphyrinogen oxidase)
- GOLGA2 (golgin A2)
- PPP1CA (protein phosphatase 1 catalytic subunit alpha)
- DDX4 (DEAD-box helicase 4)
- DGCR6L (DiGeorge syndrome critical region gene 6 like)
- GCLC (glutamate-cysteine ligase catalytic subunit)
- CUL4B (cullin 4B)
- KDELR2 (KDEL endoplasmic reticulum protein retention receptor 2)
- IFI44L (interferon induced protein 44 like)
- ISL1 (ISL LIM homeobox 1)
- GTF3C2 (general transcription factor IIIC subunit 2)
- EIF4B (eukaryotic translation initiation factor 4B)
- PTK2B (protein tyrosine kinase 2 beta)
- CHRNA3 (cholinergic receptor nicotinic alpha 3 subunit)
- ALDOA (aldolase, fructose-bisphosphate A)
- CDK7 (cyclin dependent kinase 7)
- TAFAZZIN (tafazzin, phospholipid-lysophospholipid transacylase)
- ASB8 (ankyrin repeat and SOCS box containing 8)
- ITPR1 (inositol 1,4,5-trisphosphate receptor type 1)
- CD4 (CD4 molecule)
- CCL5 (C-C motif chemokine ligand 5)
- POU4F2 (POU class 4 homeobox 2)
- NRG1 (neuregulin 1)
- ATG9A (autophagy related 9A)
- PWP1 (PWP1 homolog, endonuclein)
- ZNF33B (zinc finger protein 33B)
- CREB3L1 (cAMP responsive element binding protein 3 like 1)
- SNHG20 (small nucleolar RNA host gene 20)
- CENPC (centromere protein C)
- AZGP1P1 (AZGP1 pseudogene 1)
- AKAP13 (A-kinase anchoring protein 13)
- PUS7L (pseudouridine synthase 7 like)
- IL27RA (interleukin 27 receptor subunit alpha)
- FOXI1 (forkhead box I1)
- EHMT1 (euchromatic histone lysine methyltransferase 1)
- CNOT8 (CCR4-NOT transcription complex subunit 8)
- SCP2 (sterol carrier protein 2)
- NPAS2 (neuronal PAS domain protein 2)
- AK4 (adenylate kinase 4)
- PRDX6 (peroxiredoxin 6)
- PLEKHH3 (pleckstrin homology, MyTH4 and FERM domain containing H3)
- GET1 (guided entry of tail-anchored proteins factor 1)
- GYG2 (glycogenin 2)
- AHNAK (AHNAK nucleoprotein)
- ACAD8 (acyl-CoA dehydrogenase family member 8)
- CFAP68 (cilia and flagella associated protein 68)
- MISP (mitotic spindle positioning)
- DNTTIP2 (deoxynucleotidyltransferase terminal interacting protein 2)
- TGOLN2 (trans-golgi network protein 2)
- ZNF586 (zinc finger protein 586)
- CTSE (cathepsin E)
- MLN (motilin)
- NPHS1 (NPHS1 adhesion molecule, nephrin)
- EML3 (EMAP like 3)
- DPM3 (dolichyl-phosphate mannosyltransferase subunit 3, regulatory)
- NPR1 (natriuretic peptide receptor 1)
- REEP4 (receptor accessory protein 4)

Gene set: CPC006 HEC108 6H-tpca-1-10.0
